# Ibrutinib Yap1 Reverses Brafi GSE145990 4

Organism: Homo sapiens
Source: Enrichr library RNAseq Automatic GEO Signatures Human
Set type: genes differentially expressed between conditions of a GEO RNA-seq study

Up-regulated or higher (250):
SYTL1, ELAVL2, NQO1, ABCA7, TKT, PLEKHS1, SUSD2, ACKR3, TRIM16L, SLC52A3, ME3, INHBB, BRINP3, IFITM2, PNMA2, SLC2A3, FHDC1, ASIC3, C1S, POSTN, KIAA0319, HR, CGN, ME1, DUSP5,
TPCN1, SHC1, ELOVL6, ANKRD55, E2F5, PDE1A, AC234582.1, ABCB6, LRRC17, MYO5C, TGFB3, MGST2, GAL3ST4, CAPSL, LLGL2, GSR, LMNB1, MINDY1, COLGALT2, CITED2, TRIM16, GGT5, RP11-514P8.6, SLC48A1, BCAM,
ANKRD1, ATP13A2, SHOC1, KRT80, ITGB4, PILRA, SOCS3, TNNT2, APOBEC3F, LYPD1, ZDHHC23, ABLIM1, CCNYL1, BDNF, ACTA2, MYO18A, CXADR, CDH10, ABCC3, KRT8, SLC5A2, NNMT, SLC12A8, TRIM62, PLXND1,
KCNH2, AIFM2, AEBP1, MFAP4, CAV2, PLXNA2, STAT3, C4A, TMEM45A, SEL1L3, HS6ST1, SPP1, GRAMD2B, SERTAD4, EGFLAM, EPHX1, ZNF425, CUEDC1, HEXIM1, COXFA4L3, TLCD4, CAV1, G6PD, MFSD6, COL3A1,
CCPG1, IFITM3, MAP2, ZNF620, F2RL2, TBC1D2, RP1-95L4.4, ALPP, EPHB3, ARSD, RP11-443P15.2, CAVIN2, NXPE3, GNG11, CPT1A, ST3GAL5, MIDN, SPTB, MATN2, PANX2, RP11-286N22.8, PARP9, ZC3HAV1, TMEM63A, GAS6,
ANKHD1-EIF4EBP3, BTD, SLC27A2, KCNN4, MUC1, CLSTN2, FSCN1, PPME1, CSF1, PPP1R3C, MAP1A, PGGHG, PODNL1, MYD88, CYSRT1, CASTOR3P, PLXNB2, DMPK, S100A4, SPRED3, CFB, PTCH2, TEKT4P2, CH17-264B6.4, HSPA1A,
PRDM1, ADHFE1, RHOV, BMP5, FZD2, GCLM, OSGIN1, SERPINE2, PIR, HSPA1B, TAPBPL, ADORA2A, LAMA5, ITGB5, TNS2, PCYT1B, NSG1, CNN2, STAC, WFIKKN1, RAB17, PLEKHA2, PLPPR3, DDR1, MEGF6,
GAS7, DTX2, HTRA3, C1orf115, CSDC2, SMAD6, PTX3, EDIL3, SP3P, SYT12, CXCL14, LASP1, EEIG2, NCOA7, FHL1, GYPC, C2CD3, ISYNA1, GALNT7, NUCB2, OMA1, PGRMC2, DAG1, ZNF709, PIM2,
MGAT4A, CHRDL1, BID, LIMCH1, MYO15B, ETV6, PCDHB14, PRICKLE1, SYNGR2, MIR1915HG, NT5C2, PKP2, PARD6A, ZNF219, TENT5A, PTGR1, MUC20, TTC13, DOK7, IGF2, STING1, NPC1, METTL21A, CADM4, VWCE,
SGK1, SDC2, GLP2R, ABCB5, TRIB2, FBXO2, DNAJB13, ABCC2, PML, GASK1A, ACSM3, SH3BP5, ANTXR1, PCDH10, LMNTD2, CEBPD, ACSS1, CFH, PYGM, KRT18, ID3, APOBEC3C, VAV3, ANO2, SAA1

Down-regulated or lower (250):
UGT2B26P CTD-2192J16.17 TSPAN14 ATF3 ABLIM3 NREP C12orf75 SEMA7A C10orf67 BMPER CLMP LY6K RAP1GAP2 COL4A6 PSG6 CFAP58 CLMN CDK15 ZMIZ1 PITX1 BRSK2 LRRC15 TLN2 DUSP8 SOX4
IRAK4 FTSJ1 ABCA1 ITGA6 ADCY1 ZNF697 TRIM58 SNAI2 MICAL2 SLC2A1 OLIG2 SDK1 DPP9 SLC16A6 TMEM158 ADIRF GPR137C MGLL PSMD2 SSR3 DRD2 PSG5 MIMS1 NFATC2 ABCC9
ANXA10 UBE2FP1 ITGB8 MPP4 HIC1 SHISAL1 PMEPA1 ADTRP IL6R GEM AHRR SLC22A4 PPP2R5B CREB5 MAFF TRIM55 DUSP16 C6orf141 RP3-403A15.5 NTM HOXB9 RP11-465B22.3 VGF ALOXE3 CYP1A1
KCNG1 RHOB SIPA1L2 C1GALT1 HOXD4 BEST3 AOX1 TTL PABIR1 RASEF TIPARP RGR PAX8 VEGFA SERPINE1 FCRL5 NFASC KCNMA1 DCK SYNPO2L KLF6 CAB39 RP5-1187M17.10 RARB LYPLA1
RUNX2 ADK NETO2 KLF9 PAPPA FRMD4A MYO7B SOAT1 SPOCD1 KRTAP2-3 RPS6KL1 SBDS EML1 DAGLB BMAL1 PRSS22 ADPRHL1 SNX9 DAW1 ETS2 SFRP1 GPCPD1 MTCL3 GADD45A CABLES1
KLF11 GDNF AMIGO2 SH2D5 TMEM40 SLC20A1 RND3 HOMER2 SYTL2 MRPL15 STC2 DPF3 MAFG DYNAP MT2A LHFPL2 TRPM2 AFAP1L1 SIM2 AC098614.2 NOG KRT17 SLC14A1 RAB11FIP5 XDH
UNC13D UGT2B7 SLC6A15 STX2 SLC6A17 CHFR MGAM CD59 RP11-977G19.10 PTPRN LIF DMBT1 KSR1 TMTC2 DVL1 ACP7 TGFBI ITPR3 ADGRG1 SPHK1 COL16A1 ADGRB2 FAM107B KIF3C HPCAL1
MYCL THBD IL24 LYPD6 ADAMTS1 NGF VIPR1 FOXF1 IL6 CFAP251 MSANTD3 PTPRM PPP1R15A TBX3 MYO1E PCBP4 DLX1 CYLD ABCG2 NCS1 FAM131A GPAT3 AC009237.16 ADAMTS6 MDGA1
CORO2B RELL2 NKX3-1 PDHX TNC FBXL21P VOPP1 DNER DNM1P46 QSOX1 DAP NBPF15 DOCK2 CD68 PRPS1 LRRC2 ARHGEF28 CRHBP CACNA2D3 OR6F1 CDK5R1 CAMK2N1 MYH16 NEXN UPK1B
TSC22D1 SOCS2 PCDHGC4 FSTL3 LHX1 LRIG1 MYH15 ALDH1A3 FOXD1 FAM167A HMGA1 GSG1 SPAG1 PAG1 RGMB PSG4 PRSS12 ADO ARID5A NEDD9 RP11-33B1.1 INHBA ASB14 RBPMS MEAK7

Study: GSE145990
